ACVR1 knockdown 96h HA1E
Homo sapiens, Enrichr library L1000 Kinase and GPCR Perturbations

Set type: genes differentially expressed after knockdown, knockout, mutation or overexpression of the named gene
Resource: https://clue.io/

Up-regulated or higher (300):
RAD17, SNX1, CAND1, ADAM3A, MACF1, MC4R, SMAD4, DDX42, CRNKL1, TRMT13, MCPH1, CAMTA1, LOC100130354, FANCL, GARNL3, H1-6, ACAP1, NPAP1, WASL, RPL37, BNIP2, STK38, NAPG, PRPF38B, PPP1R13L,
MAGEB4, SAP30L, TOX4, UTP18, PSD4, ZNF576, KRT36, ZNF200, RXRB, LARP7, CDH7, ETV3, TPP1, LAMA4, MYO9A, SCGB1D1, OR10H3, TIPARP, LOC51145, POU2F3, NACA, NPBWR2, NOL7, REPS1, CCRL2,
NGLY1, ANGPT2, ICAM1, TBX19, NAIP, TRMT11, PDE6G, NIPAL2, SEC24D, RHEB, PDS5B, DLG1, SCN9A, NDUFAF7, AAMP, TMEM39B, UBA52, RAB4A, GH1, RSRP1, ZNF345, ZNF43, VPS13A, GTPBP1, FOXC2,
LAPTM5, CNDP2, SYNM, PPFIBP2, LOC646934, SOCS7, CYSLTR2, TK2, OLFML2A, MAP4K1, RPS12, SMG5, SETD4, FEM1B, TMA16, EPCIP, EIF2AK3, ATXN3L, CPED1, MYEF2, LYZL6, NBR1, RSF1, ABCC5, ARHGEF38,
YIF1A, FKBPL, HCRTR1, TSPAN2, GALK2, KEAP1, MRPS11, EID1, LOC729799, AHSA1, DEFA5, MSH6, REG3A, AKAP13, FRMD1, OR2C1, SLC27A6, CLDN14, PYGO1, EIF4G1, SLC2A10, ZNF550, KLHL9, PLLP, CEBPZ,
SPTSSA, KCTD20, NXF2, PMFBP1, SPTBN5, NPVF, CYLD, SCAPER, UBC, FER, FN3KRP, RUNX1, UCP1, CLCA4, ITSN1, ADCY3, RASAL2, THRAP3, FRYL, CDON, FOLH1, UNC50, RPGR, ARSB, PHF14,
CYP4F11, NOL4, RPS3A, CTNNA1, ZNF780B, FASTKD2, ABLIM1, CCIN, ZNF480, PRKCB, MIA3, LIN37, AP4E1, ITGB1, MFN1, PRKCH, ANGPTL7, ZNF239, THRB, RAD52, SIAH1, SULT1B1, UGGT1, TTLL5, BPNT2,
SLC5A6, INPP5K, FARS2, TDRKH, SH3TC2, HECA, POSTN, CGRRF1, MINDY2, ATXN7L1, KIRREL1, RPGRIP1, LINC01711, PAN2, ZNF467, EXO5, SLC44A1, IFNA6, ZNF551, CTNS, TSN, SOS2, USP34, CHKA, SLC16A10,
TAT, SMAD5-AS1, ADCK2, RENBP, LRRC47, MSH4, RPL39, OR1A2, FOLH1B, CHN2, GLB1L, MAP3K11, STX16, P3H1, H2BC11, SERTAD2, HECTD4, BMX, SMARCD1, MYCBP2, RNF126P1, CDSN, CDADC1, DGKQ, METTL1,
PRKD3, ZNF391, IFNA2, NDUFAB1, LRP12, SOX5, R3HCC1L, CSH1, PCDH11X, PRPSAP1, FBXL5, FBXL4, SPTAN1, ZNF236, PLCB1, RFC1, DOP1A, FCGR1A, ZNF695, RBMX2, HSPA9, COL6A2, KRT1, C1orf54, THEM6,
ZDHHC17, MYO7B, LCMT2, AP1AR, PRKG1, HPGD, H4C8, SND1, HIF3A, MBL1P, KCTD7, N4BP2L2-IT2, TYW2, GRK4, CCHCR1, CCL20, SLC33A1, RIPPLY3, MUC7, ZCCHC14, ZNF407, HBS1L, CASP3, DOK2, MLNR,
TRIP11, PDC, SRPX2, ILKAP, NOX3, ZNF81, NASP, UBE2NL, FCGR3B, LOC100131298, DMRT1, CCT8, STAMBPL1, CCL22, NR2C1, TULP2, MAP3K12, RAPGEF4, HERC1, HMGN4, ZNRD2, PDCD6, SNRPE, AADAC, OXT

Down-regulated or lower (300):
AZGP1P1, AMPD3, RBMY2FP, DLGAP4, KANK1, TNXB, SCN10A, HMCES, GUCA1B, NECTIN1, CEMIP2, ZNF287, ACTR10, HTR1E, EPN3, DDHD2, DGCR5, SLC22A17, BCAN, DAAM2, HNF1A, GRTP1, IGKV1D-8, MUC3A, PLOD3,
WWC1, KIR3DL1, PIP4K2C, MYLK3, DCHS2, LOC100507009, LOC440792, CDC37, ZNF613, NABP1, TTC22, EFCAB6, EDA2R, CDK5R1, HUNK, TMEM238L, MSX2, TAF6, ASIC3, FAT1, PIN1P1, THRA, RRAD, SDHC, FABP2,
KIR2DL2, ALKBH4, MALT1, IGF1R, CACNG1, MGAT3, LILRB1, PYGB, MAGEC3, TPRA1, MAP7, TAAR5, DYRK1B, TLE6, KRT37, PZP, RNF5, SSTR5, SP3P, ZNF492, LILRA1, CABP5, KREMEN2, PSME4, HDGFL3,
ULK4, ADCY6, CER1, NOL6, RAN, RNPEPL1, CACNA1S, PIWIL2, MYL2, LCAT, PES1, NCOR2, FBXL8, CTIF, HSF2BP, SRSF4, WDR18, PDGFRB, EDC4, KSR1, RPS28, CYB5B, ADAM19, SKP2, NSUN7,
HCRT, RAB3GAP2, AKR1C4, CCND3, IL5, GLP2R, SHANK2, MBOAT7, SMG6, PPIAL4A, AOC2, KCNC3, SBF1, GATAD1, SIRT7, EDN1, ELOVL1, SLC43A1, ASIC4, DNM2, EXOSC1, PSMD2, OR10C1, TP53AIP1, GSN-AS1,
RRAGA, DHTKD1, SH3BP2, KCNJ12, KRT24, CD24, SMR3A, KCNIP2, PPP4R4, TCF25, C8G, AGRN, CHRD, DRD3, AGTPBP1, LOC100506935, CNGA1, KRT3, OR7A17, SPN, CETP, SP140, DLX6, ITPKC, TERF2,
JPT2, F2, NCLN, OPRL1, RBM8A, USP49, GLI1, VSTM4, GDNF, FAHD2A, RASL11B, FCN2, CDK3, GFOD2, ATF6B, JAK3, DDX4, TMEM14B, DOC2B, DUSP13B, STIM1, TGIF2, RASSF7, CCN2, CHRNA2,
MAP7D3, TGFBRAP1, WRNIP1, MITF, USP46, PHF24, ONECUT1, PAX7, LOC100294145, UBE2A, FRAS1, IKZF4, CLCN2, RUNX2, NGB, IL2RA, CYP2W1, CPEB3, SMAD9, NIN, CCDC33, PPP2R5C, HRH4, ALG12, AKAP3,
DNAJB12, CACNA1A, GRM6, DNAI1, FASTKD4, ZNF358, SMOX, OXCT2, SLC7A10, TKT, SV2B, RGS6, LRFN4, ANXA2P1, LIME1, AMZ2, TMPRSS2, KIAA0509, FXN, CNGB3, DNM1, TYW1, CRYBA1, MISP, CRYZ,
TRPC7, GRIP1, KRT83, NUDCD3, PIP5K1B, CPLX2, TTC27, KCNQ1DN, SYNE3, SPTA1, FARSA, ZBTB18, DNAAF1, FAM182B, HNRNPM, RFXANK, LBH, ADGRE3, TTLL3, SEMA6C, MYH13, CLEC1B, ADAM12, MINK1, NUP188,
ARHGEF16, GFI1B, PRKN, CLSTN1, DCAKD, ZBTB7A, ACVR1B, GCGR, ANKS1B, OPRD1, PBOV1, MYL3, OR1F2P, ATOSB, PSPN, LGALS13, RECQL5, POU6F1, GSTCD, ZBTB22, CYLC1, FUT5, PDE3A, IGHG1, CHRNE,
WRAP53, CYP2E1, ZMYM3, KDELR2, TRO, CRYBB2P1, KIF23, PRKAR1B, NR2F1, CASP6, SNAI1, DES, LOC282997, GPR65, MKKS, URGCP, CCNB1, IRS2, LINC01963, FKBP9, SGCA, POU3F3, RAB11FIP3, VAC14, HMGB3P1
